WAY 170523
Homo sapiens, Harmonizome dataset DeepCoverMOA Drug Mechanisms of Action

Link: https://pubchem.ncbi.nlm.nih.gov/compound/9830392
Set type: drug perturbation
Association: gene-small molecule associations by differential expression of gene following small molecule perturbation
Measurement: protein expression by mass spectrometry

High expression (100):
NRP1, COL18A1, COL12A1, COL6A2, ABHD4, MCL1, BHLHA15, SEC11C, SEC24D, SREBF1, HID1, CREB3L2, ALDOC, JAG1, DNAJB9, LAMA3, CCN3, P4HA1, HMOX1, PRELID1, NDRG1, B4GALT4, UPP1, FAT1, TNFSF9,
RETSAT, CYBA, TNFRSF6B, SUCO, CHPF, PRF1, LYPD3, TNFRSF10B, C18orf32, PRELID3B, TP53I3, FAM185A, MFAP3L, NEU1, ABCB11, IL10RB, EPN3, ADIPOR1, EIF2AK3, KLHDC10, TGFBR1, NIBAN1, ALAS1, ASAP3, SEC61B,
USP27X, HSP90AB4P, RWDD2A, CDKN1A, CPA4, LRIG2, IGFBP6, PCDH1, LAMB3, CAMTA2, HSPA13, IL13RA1, LAMC2, CRELD2, PLOD1, GBE1, SERPINB5, NEU3, ZBTB38, SHANK3, TMEM184A, P4HA2, ACVR1B, GLRX, SRPRB,
CYP51A1, LOXL2, THSD4, SELENOK, FAS, MCTP2, ATF6, TNFRSF10D, PPP2R5B, TM2D3, MUC16, GMPPA, PGM3, EED, MFGE8, FBXL15, TM7SF3, ALDOA, NUS1, FHL1, SEC23B, PLOD2, SEC61A2, ABCA2, ALG2

Low expression (99):
- TTLL4 (tubulin tyrosine ligase like 4)
- COL17A1 (collagen type XVII alpha 1 chain)
- NTHL1 (nth like DNA glycosylase 1)
- BCAM (basal cell adhesion molecule (Lutheran blood group))
- TOR4A (torsin family 4 member A)
- SMIM19 (small integral membrane protein 19)
- TRPM7 (transient receptor potential cation channel subfamily M member 7)
- TMC5 (transmembrane channel like 5)
- SLC2A13 (solute carrier family 2 member 13)
- TESC (tescalcin)
- FUNDC1 (FUN14 domain containing 1)
- RCE1 (Ras converting CAAX endopeptidase 1)
- PLIN2 (perilipin 2)
- CDKN3 (cyclin dependent kinase inhibitor 3)
- UQCRH (ubiquinol-cytochrome c reductase hinge protein)
- NAA38 (N-alpha-acetyltransferase 38, NatC auxiliary subunit)
- AASDH (aminoadipate-semialdehyde dehydrogenase)
- TOR3A (torsin family 3 member A)
- DDX11 (DEAD/H-box helicase 11)
- CIAO3 (cytosolic iron-sulfur assembly component 3)
- PSEN2 (presenilin 2)
- OSTM1 (osteoclastogenesis associated transmembrane protein 1)
- MAGEE1 (MAGE family member E1)
- CISD3 (CDGSH iron sulfur domain 3)
- KMT2B (lysine methyltransferase 2B)
- METTL17 (methyltransferase like 17)
- ZNF354B (zinc finger protein 354B)
- ARSK (arylsulfatase family member K)
- SLC30A5 (solute carrier family 30 member 5)
- ZNF142 (zinc finger protein 142)
- LCORL (ligand dependent nuclear receptor corepressor like)
- DDX12P (DEAD/H-box helicase 12, pseudogene)
- THAP9 (THAP domain containing 9)
- QSOX2 (quiescin sulfhydryl oxidase 2)
- PLEKHN1 (pleckstrin homology domain containing N1)
- ZNF428 (zinc finger protein 428)
- SELENOH (selenoprotein H)
- SLC30A3 (solute carrier family 30 member 3)
- MUTYH (mutY DNA glycosylase)
- CD320 (CD320 molecule)
- ERVMER34-1 (endogenous retrovirus group MER34 member 1, envelope)
- PTMA (prothymosin alpha)
- PLSCR1 (phospholipid scramblase 1)
- DHFR (dihydrofolate reductase)
- SDHC (succinate dehydrogenase complex subunit C)
- CISD1 (CDGSH iron sulfur domain 1)
- LEPROTL1 (leptin receptor overlapping transcript like 1)
- ACOX1 (acyl-CoA oxidase 1)
- MYH3 (myosin heavy chain 3)
- SLC15A4 (solute carrier family 15 member 4)
- ANKRD10 (ankyrin repeat domain 10)
- ALG13 (ALG13 UDP-N-acetylglucosaminyltransferase subunit)
- CD59 (CD59 molecule (CD59 blood group))
- PPP1R26 (protein phosphatase 1 regulatory subunit 26)
- H1-2 (H1.2 linker histone, cluster member)
- DHRS3 (dehydrogenase/reductase 3)
- CACNA2D2 (calcium voltage-gated channel auxiliary subunit alpha2delta 2)
- LIAS (lipoic acid synthetase)
- PPAT (phosphoribosyl pyrophosphate amidotransferase)
- CYB5D2 (cytochrome b5 domain containing 2)
- NDUFS8 (NADH:ubiquinone oxidoreductase core subunit S8)
- AAGAB (alpha and gamma adaptin binding protein)
- SLC1A3 (solute carrier family 1 member 3)
- ZDHHC13 (zDHHC palmitoyltransferase 13)
- NAP1L1 (nucleosome assembly protein 1 like 1)
- SLC16A6 (solute carrier family 16 member 6)
- RCN2 (reticulocalbin 2)
- HES1 (hes family bHLH transcription factor 1)
- ALG3 (ALG3 alpha-1,3- mannosyltransferase)
- ZNF721 (zinc finger protein 721)
- VGLL4 (vestigial like family member 4)
- NECTIN3 (nectin cell adhesion molecule 3)
- BCL2L12 (BCL2 like 12)
- CDCA4 (cell division cycle associated 4)
- COQ7 (coenzyme Q7, hydroxylase)
- SLC6A8 (solute carrier family 6 member 8)
- TSC22D1 (TSC22 domain family member 1)
- TRIM29 (tripartite motif containing 29)
- MTFR1L (mitochondrial fission regulator 1 like)
- ABHD17A (abhydrolase domain containing 17A, depalmitoylase)
- TOP1MT (DNA topoisomerase I mitochondrial)
- SDHB (succinate dehydrogenase complex iron sulfur subunit B)
- POLD2 (DNA polymerase delta 2, accessory subunit)
- SCARA3 (scavenger receptor class A member 3)
- COX19 (cytochrome c oxidase assembly factor COX19)
- PEG10 (paternally expressed 10)
- PPP1R2B (PPP1R2 family member B)
- VSIR (V-set immunoregulatory receptor)
- ATP5F1D (ATP synthase F1 subunit delta)
- TTC19 (tetratricopeptide repeat domain 19)
- GTF2A1 (general transcription factor IIA subunit 1)
- POLD1 (DNA polymerase delta 1, catalytic subunit)
- RUFY3 (RUN and FYVE domain containing 3)
- COX10 (cytochrome c oxidase assembly factor heme A:farnesyltransferase COX10)
- POLE (DNA polymerase epsilon, catalytic subunit)
- BOD1 (biorientation of chromosomes in cell division 1)
- CYP2U1 (cytochrome P450 family 2 subfamily U member 1)
- CNTLN (centlein)
- KCTD12 (potassium channel tetramerization domain containing 12)
